# PHA-00851261E-3854

Organism: Homo sapiens
Source: Harmonizome dataset CMAP Signatures of Differentially Expressed Genes for Small Molecules
Set type: small molecule perturbation
Association: gene-small molecule associations by differential expression of gene following small molecule perturbation
Measurement: gene expression by microarray

Increased expression (98):
- ABCB9 (ATP binding cassette subfamily B member 9)
- ABHD2 (abhydrolase domain containing 2, acylglycerol lipase)
- ADGRG1 (adhesion G protein-coupled receptor G1)
- AGAP2 (ArfGAP with GTPase domain, ankyrin repeat and PH domain 2)
- AKT2 (AKT serine/threonine kinase 2)
- ALDH1B1 (aldehyde dehydrogenase 1 family member B1)
- AOC3 (amine oxidase copper containing 3)
- APBA2 (amyloid beta precursor protein binding family A member 2)
- ATP2B4 (ATPase plasma membrane Ca2+ transporting 4)
- BTG2 (BTG anti-proliferation factor 2)
- BTN3A1 (butyrophilin subfamily 3 member A1)
- C11orf16 (chromosome 11 open reading frame 16)
- CA5B (carbonic anhydrase 5B)
- CD34 (CD34 molecule)
- CPNE7 (copine 7)
- CREBZF (CREB/ATF bZIP transcription factor)
- CSRP3 (cysteine and glycine rich protein 3)
- CYTH1 (cytohesin 1)
- DAPK3 (death associated protein kinase 3)
- DHX34 (DExH-box helicase 34)
- DNAI4 (dynein axonemal intermediate chain 4)
- DNASE1L3 (deoxyribonuclease 1L3)
- DST (dystonin)
- DTNA (dystrobrevin alpha)
- ESR1 (estrogen receptor 1)
- FKRP (fukutin related protein)
- FLJ11292
- FLOT1 (flotillin 1)
- FUS (FUS DNA/RNA binding protein)
- GFI1 (growth factor independent 1 transcriptional repressor)
- GLYR1 (glyoxylate reductase 1 homolog)
- GOLGA2P5 (GOLGA2 pseudogene 5)
- GOLGA8A (golgin A8 family member A)
- GPR161 (G protein-coupled receptor 161)
- GPRIN2 (G protein regulated inducer of neurite outgrowth 2)
- HFE (homeostatic iron regulator)
- HIVEP3 (HIVEP zinc finger 3)
- HMGCS1 (3-hydroxy-3-methylglutaryl-CoA synthase 1)
- HPCAL4 (hippocalcin like 4)
- HR (HR lysine demethylase and nuclear receptor corepressor)
- HTATSF1 (HIV-1 Tat specific factor 1)
- HUWE1 (HECT, UBA and WWE domain containing E3 ubiquitin protein ligase 1)
- IL17RC (interleukin 17 receptor C)
- IL1RN (interleukin 1 receptor antagonist)
- IL6ST (interleukin 6 cytokine family signal transducer)
- INPP4A (inositol polyphosphate-4-phosphatase type I A)
- KITLG (KIT ligand)
- KLF13 (KLF transcription factor 13)
- KLHL25 (kelch like family member 25)
- KMT2A (lysine methyltransferase 2A)
- LONRF3 (LON peptidase N-terminal domain and ring finger 3)
- LSS (lanosterol synthase)
- MAN1A2 (mannosidase alpha class 1A member 2)
- MAPRE3 (microtubule associated protein RP/EB family member 3)
- MCOLN1 (mucolipin TRP cation channel 1)
- METTL16 (methyltransferase 16, RNA N6-adenosine)
- MGAT3 (beta-1,4-mannosyl-glycoprotein 4-beta-N-acetylglucosaminyltransferase)
- NAA80 (N-alpha-acetyltransferase 80, NatH catalytic subunit)
- NAB2 (NGFI-A binding protein 2)
- NCOR2 (nuclear receptor corepressor 2)
- NDRG2 (NDRG family member 2)
- NEAT1 (nuclear paraspeckle assembly transcript 1)
- NEDD4L (NEDD4 like E3 ubiquitin protein ligase)
- OGFOD2 (2-oxoglutarate and iron dependent oxygenase domain containing 2)
- PAIP2B (poly(A) binding protein interacting protein 2B)
- PARVB (parvin beta)
- PDAP1 (PDGFA associated protein 1)
- PDE12 (phosphodiesterase 12)
- PDE4C (phosphodiesterase 4C)
- PDK4 (pyruvate dehydrogenase kinase 4)
- PLA2G4C (phospholipase A2 group IVC)
- PLAAT1 (phospholipase A and acyltransferase 1)
- PLK4 (polo like kinase 4)
- PPP4R4 (protein phosphatase 4 regulatory subunit 4)
- PTPN11 (protein tyrosine phosphatase non-receptor type 11)
- PVR (PVR cell adhesion molecule)
- QTRT1 (queuine tRNA-ribosyltransferase catalytic subunit 1)
- RB1 (RB transcriptional corepressor 1)
- RBL2 (RB transcriptional corepressor like 2)
- RNF6 (ring finger protein 6)
- RPS3A (ribosomal protein S3A)
- RRN3P1 (RRN3 pseudogene 1)
- SCAND2P (SCAN domain containing 2 pseudogene)
- SLC45A2 (solute carrier family 45 member 2)
- SNCAIP (synuclein alpha interacting protein)
- SP1 (Sp1 transcription factor)
- SPRED2 (sprouty related EVH1 domain containing 2)
- STOML1 (stomatin like 1)
- TAS2R1 (taste 2 receptor member 1)
- TASL (TLR adaptor interacting with endolysosomal SLC15A4)
- TRA2A (transformer 2 alpha homolog)
- TSC2 (TSC complex subunit 2)
- TTC39A (tetratricopeptide repeat domain 39A)
- UCN (urocortin)
- WASL (WASP like actin nucleation promoting factor)
- ZFP2 (ZFP2 zinc finger protein)
- ZNF137P (zinc finger protein 137, pseudogene)
- ZNF76 (zinc finger protein 76)

Decreased expression (97):
AFAP1, AKAP12, AMPD1, ANKH, ARMCX5, B3GALT4, BAG4, BCL11B, BTBD8, C4BPA, C5AR2, CATSPERZ, CBL, CD80, CGA, COBL, CTNNB1, CYP2R1, DNAAF2, DOC2A, DYRK3, EAF2, EFNA3, ELP6, ENOX1,
ERMAP, FARP2, FLT4, FSTL3, FXYD5, GMPR, GPATCH3, GPT, GSTA4, H1-5, H4C3, HERC3, HOXB2, IFI6, IL1RAPL2, IL22, KCNK12, KLF2, KREMEN2, KRT16, MAN2C1, MAP1S, MFAP2, MMP15, MMP2,
PCDH17, PCDHGA8, PIM2, PLAAT4, PLCB3, PLCD1, POLL, POMT2, PRKX, PTPRS, RCN1, RIGI, RPL13P5, S100A9, SECTM1, SKI, SLC25A23, SLC29A3, SLC43A1, SLC47A1, SLC9A1, SLPI, SPIDR, SSR3, TAOK1,
TBC1D19, TBL1Y, TEAD3, TESC, THRAP3, TMEM242, TMEM62, TONSL, TRIM68, TUBA4B, VASH1, VPS50, VPS9D1, WDR91, WFDC2, YIF1B, ZFP37, ZNF226, ZNF358, ZNF484, ZNF747, ZSCAN2
